CPC007 A549 24H-BRD-K12238169-10.0
Homo sapiens, Enrichr library LINCS L1000 Chem Pert

Set type: genes differentially expressed after treatment with a drug or compound
Resource: https://clue.io/

Up-regulated or higher (45):
- IFNA2 (interferon alpha 2)
- ZSCAN16 (zinc finger and SCAN domain containing 16)
- POLR1HASP (POLR1H antisense, pseudogene)
- CCDC85C (coiled-coil domain containing 85C)
- CYP1A1 (cytochrome P450 family 1 subfamily A member 1)
- CAPZB (capping actin protein of muscle Z-line subunit beta)
- ANK1 (ankyrin 1)
- ZPBP (zona pellucida binding protein)
- BRCA2 (BRCA2 DNA repair associated)
- SEC23A (SEC23 homolog A, COPII component)
- AHNAK (AHNAK nucleoprotein)
- C2CD5 (C2 calcium dependent domain containing 5)
- BTN2A2 (butyrophilin subfamily 2 member A2)
- BTF3P11 (basic transcription factor 3 pseudogene 11)
- ZNF646 (zinc finger protein 646)
- GPRASP3 (G protein-coupled receptor associated sorting protein family member 3)
- LDB3 (LIM domain binding 3)
- ADRB1 (adrenoceptor beta 1)
- CD84 (CD84 molecule)
- HLF (HLF transcription factor, PAR bZIP family member)
- GH1 (growth hormone 1)
- SLC4A5 (solute carrier family 4 member 5)
- HLTF (helicase like transcription factor)
- APOC4 (apolipoprotein C4)
- ICOS (inducible T cell costimulator)
- CDHR1 (cadherin related family member 1)
- ASGR2 (asialoglycoprotein receptor 2)
- HLA-DMA (major histocompatibility complex, class II, DM alpha)
- HDHD5 (haloacid dehalogenase like hydrolase domain containing 5)
- GPATCH8 (G-patch domain containing 8)
- HCG4B (HLA complex group 4B)
- GOLGA2 (golgin A2)
- DPT (dermatopontin)
- ZSCAN12 (zinc finger and SCAN domain containing 12)
- RIPOR1 (RHO family interacting cell polarization regulator 1)
- ZNF839 (zinc finger protein 839)
- CBLB (Cbl proto-oncogene B)
- THAP9 (THAP domain containing 9)
- H2AX (H2A.X variant histone)
- NCF2 (neutrophil cytosolic factor 2)
- GNA15 (G protein subunit alpha 15)
- CARHSP1 (calcium regulated heat stable protein 1)
- FGFR2 (fibroblast growth factor receptor 2)
- ZYX (zyxin)
- ZZEF1 (zinc finger ZZ-type and EF-hand domain containing 1)

Down-regulated or lower (64):
ABCE1, ADGRL4, AKAP13, AKIRIN2-AS1, AKR1A1, ALOX5AP, ALPK3, ANKRD2, ANKRD34C, AOX1, ASAP3, ATG3, ATP2A3, B4GALT3, BBS7, CA5BP1, CACNB1, CCDC91, CD3E, CDC42BPA, CDKN2A, CLN3, CNOT3, CNOT8, COPS8,
DHTKD1, DICER1, DPT, DTNA, FZD9, GBP2, GPR65, HAVCR1, IFI44L, IL22RA1, INHBE, ITGB5, JMJD7, MAP2K2, MEIS3P1, MELK, MICALL1, MT1G, MTMR7, NBR1, NCR3, NPTN, NRG1, PDE4A, PDE4DIP,
PPP1R17, PRPF18, PTGDR, RENBP, SRSF11, TAF4, TATDN2, TBC1D1, TBX10, TM9SF3, ZWILCH, ZWINT, ZXDB, ZXDC
